neuromedin U_mouse_type-2 Th cell line D10.G4.1_GDS882_ligand:19
Mus musculus, Enrichr library Ligand Perturbations from GEO

Study: GDS882
Set type: genes differentially expressed after treatment with a ligand
Resource: http://www.ncbi.nlm.nih.gov/geo/

Up-regulated or higher (379):
Psmd3, Pltp, Rnf10, Arl2bp, Usp18, Tgif1, Trpv2, Ssrp1, Rrs1, Rpsa-ps10, Btf3, Pgm2, Aldoa, Cish, Mt1, Rnf19b, Fos, Gtf2b, H2-K2, Nop10, Slfn2, Pom121, Pgam1, Tsc22d4, Ergic3,
Klf6, Serinc3, Rhob, Epn1, Arf4, Nhp2, Rpl8, H3f3a, Chd4, Fxyd5, Slc72a1, Elob, Eif1a, Sf3b3, Ezh2, Rpl28, Actg1, Chd1, Vasp, Yipf4, Tmed9, Atp5f1e, Mafk, Il7r, Rps15a,
Ptpn1, Mia2, Dcaf1, Tgtp1, Cd3e, Iigp1, Ccl4, Trav9d-3, Egr2, Zbtb35, Nfil3, Il4, Irgm2, Gm11847, Irgm1, Clk1, Tgoln1, Snrpa, Nfkb1, Nup62, Furin, Morf4l2, Ddx3x, Emp1, Lamp1,
Rac2, H3f3b, Rela, Dnajc9, Timm17a, Rhox5, Ube2z, Arhgap1, Il6, Nutf2, Dcun1d5, Eif2s3x, H2-K1, Bnip3, Ewsr1, Ganab, Satb1, Pth, Jund, Ubc, Capns1, Sec61g, Adam8, Daxx, Sbds,
Arid3b, Csnk1d, Ghitm, Sema4d, Areg, Ndufs5, Ifitm3, Sf3b6, Cnpy2, Eif3d, Polr2l, Naca, Tgfb1, Gata3, Kat2b, Srsf11, Dcaf12, Ccr1, Lamtor3, Sin3b, Phlda1, Ptpn13, Jak1, Marchf7, Sec61a1,
Cytip, Junb, H2az1, Atp5mj, Rnf4, Dusp6, Cdc42se1, Ogfr, Icos, Mcm4, Bcl10, Map2k3, Msn, Ifih1, Cct7, Tle5, Eno1b, Prdm1, Laptm4a, Itpkb, Nucb1, H2-Q7, Pgk1, Mdfic, Arpc4,
Sla, H2ax, Ubr4, Tmsb4x, Me1, Bud31, Taf1d, Nampt, Ier3, Hmgn2-ps1, Alyref, Anp32b, Ube2n, Azin1, Akt1, Cst7, Ddx21, Nomo1, Rab24, Ifi47, Wbp1, Erh, F2r, Hsp90aa1, Emd,
Slc3a2, Igtp, Ube2v1, Clic1, Marchf5, Trim27, Nabp1, Ccnb1, Gsk3a, Lcp2, Sod1, Hnrnpk, Ier2, Ppp2r1a, Zc3h12c, Nab2, Ube2s, Esyt1, LOC100504882, Mrfap1, Map3k8, Zfp703, Fam107b, Sh2d2a, Supt6,
Eif3c, Psmc6, Wdr43, Evi2a, Peli1, Ythdc1, Kdm3a, Ccl7, Gbp7, Gdi1, Eef2, Aamp, Eif1, Il10, Il2ra, Dazap2, Lrrc59, Etf1, Nr4a1, Pcbp2, Cd164, Ctla4, Slc7a5, Rbm38, Mta2,
Asf1a, Tra2b, Wdr1, Senp3, Tiparp, Itk, Ccr8, Gtf2e2, Ccng2, Tnf, Plk3, Cited2, Rpl10, Sos1, Myc, Mat2a, Mt2, Tapbp, Trafd1, Eif3g, Ppp1r15b, Mtpn, Ubp1, Nedd9, Gar1,
Tpi1, Cdkn1a, Btg2, Pkm, Arhgdia, Il13, Clptm1, Srsf5, Eif6, Gpr65, Cd37, Ptp4a2, Phb2, Serpinf1, Rps7, Foxm1, Fosl1, Zfp36, H2-Q2, Gpi1, Npc2, Uba1, Sqle, Psma5, Hmox1,
Zap70, Cd53, Atf3, Atf4, Eif5, Atp1a1, Mdm2, Mbd3, Ppp1r15a, Csf1, Rap1gds1, Mob1a, Atp6v0c, Adrm1, Il3, Ero1a, Shisa5, Pim3, Kctd12, Cyp11a1, Hk2, Eif3b, Dnaja1, Mapk6, Mapkapk2,
Mthfs, Paxbp1, Tsr1, Gabarap, Ubl5, Arl6ip5, Jpt1, Gtpbp2, Dnttip2, Stat3, Cfl1, Laptm5, Crem, Ptpn22, Ggta1, Aars1, Srgn, Prr13, Eeig1, Pam16, Wnk1, Tent5a, Cdc6, Lrp10, Btg1,
Tmsb10, Plrg1, Rsad2, Tank, Ddb1, Pfkl, Bcl2l1, Nfkbia, Ywhaz, Wsb1, Ndrg1, Sf3b1, Jmjd6, Ptprcap, Napa, Akr1a1, Egr1, Srsf6, Sqstm1, Polr2m, Gimap4, Anxa11, Gtf2a1, Irs2, H2-T22,
Cdk8, Cflar, Hspa5, Prpf6, Gm7367, Zfand5, Mt3, Irf1, Nfkbiz, Ftl1-ps2, Trnt1, Tent5c, Lgals3bp, Capn1, Rpl36, Ifi27l2a, Arf1, Dusp1, Eif3j1, Ap1s1, S100a11, Mrpl30, Hif1a, Mcl1, Dennd5a,
Hnrnpl, Gsn, Slc2a1, Babam2

Down-regulated or lower (221):
Cbfb, Taf10, Pum3, Rps13, Mtch2, Glrx, Cdc123, Rbm3, Gm11353, Txn1, Taf9-ps, Cdca7, Prkar1a, Arl6ip1, Rad21, Tfdp1, Rpl24, Anp32e, Psma4, Spcs2, Npm3, Plac8, Ndufb3, Psma3, Grcc10,
Vars1, Wdr77, Gapdh, Rps27a, Retreg1, Gm6570, Hspe1, Minpp1, Pdcd5, Lgmn, Tmem165, Pdcl3, Rps18-ps6, Prdx1, Hsp90ab1, Mrpl35, Rpl7, Gfi1, Med22, Capza1, Gdi2, Psmd1, Rxrb, Arpc2, Exosc7,
Mbnl1, Rps23, Park7, Ndfip1, Inppl1, Smu1, Socs1, Rpl13, Rps27rt, Mrpl52, Mrpl51, Gclm, Rae1, Mllt3, Gadd45b, GM20341, Actb, Psmb8, Zfp53, Csn2, Rpl41, Klf10, Cpsf3, Hnrnpa2b1, Cox7b,
Asnsd1, Ola1, Rpl34, Rsrp1, Psma7, Uqcrq, Snrpd2, Rps24, Tomm5, Wdr82, Cdk9, Mad2l1, Gm2a, Hspd1, Eid1, Hsd17b12, Rplp1, Pfdn6, Rac1, Aimp1, Hk1, Actr2, Dctpp1, Rbbp7, Rpl3,
Rps16-ps2, LOC100044627, Slc25a15, Ostc, Cox17, Utp20, Arpc1b, Rps11, Gng10, Vps26b, Fabp5, Ybx1, Cpne3, Ssna1, Ndufb9, Manf, Ddit4, Dek, Zmat3, Rpl37, Rpl7a, Pdia4, Ndufb5, Smarcc1, Eef1a1,
Haus3, Cd96, Cdc37, H2-L, Rpl19, Ca2, Atp1b3, Zc3h14, Pisd, Rps10, Cyba, Arl5a, Snrpg, Rpl23a, Atp5f1c, Rps26, Polr2g, Cpne1, Penk, Pnrc2, Surf2, 2600001M11Rik, Cd52, Itch, Hspa8,
Gadd45g, Basp1, H2-Q8, Rpl12-ps1, Tubb5, Nudcd2, H2ac6, Atp5f1a, Cyc1, Gng5, Cct4, Rplp0, Ppia, Usp1, Arhgdib, Eif3m, Atp6v0e2, B2m, Ppib, Gtf2f2, Ptma, AW112010, Tuba1c, Ahcy, Cdk5,
Rps17, Gm15772, Pdia3, Ran, Pabpc1, Sumo3, Cstb, Ppa1, Cct8, Nudt19, Spag7, Uqcrc2, Pcbp1, Itm2b, Aco2, Glipr2, Cnn2, Lgals1, Ppp1r18, Uchl5, Tmx2, Tomm7, Psma6, Tspan32, Pomp,
Mdh2, Fkbp4, Mars1, Mrpl18, Zfp1, Thoc3, Hdgf, Pabpc4, Ndufa8, Rpl27a-ps4, Timm13, Tuba1b, Glrx3, Cox7c, Gzmb, Ubb, Rpl21, Rps2, Pold2, Sec11c, Banf1
